# methazolamide

Organism: Homo sapiens
Source: DSigDB
Evidence: expression signature from Connectivity Map microarrays

Down in HL60 cells (131):
- ABT1 (activator of basal transcription 1)
- ACP3 (acid phosphatase 3)
- ADAM10 (ADAM metallopeptidase domain 10)
- ADAT1 (adenosine deaminase tRNA specific 1)
- ADPRM (ADP-ribose/CDP-alcohol diphosphatase, manganese dependent)
- AKAP7 (A-kinase anchoring protein 7)
- ANGEL2 (angel homolog 2)
- ANKRD46 (ankyrin repeat domain 46)
- API5 (apoptosis inhibitor 5)
- APOOL (apolipoprotein O like)
- ASMTL (acetylserotonin O-methyltransferase like)
- ATP13A3 (ATPase 13A3)
- ATP2C1 (ATPase secretory pathway Ca2+ transporting 1)
- B3GNT2 (UDP-GlcNAc:betaGal beta-1,3-N-acetylglucosaminyltransferase 2)
- BIRC5 (baculoviral IAP repeat containing 5)
- BRAP (BRCA1 associated protein)
- BRCA2 (BRCA2 DNA repair associated)
- CCNE2 (cyclin E2)
- CD44 (CD44 molecule (IN blood group))
- CD86 (CD86 molecule)
- CDC37L1 (cell division cycle 37 like 1, HSP90 cochaperone)
- CDK17 (cyclin dependent kinase 17)
- CENPN (centromere protein N)
- CFLAR (CASP8 and FADD like apoptosis regulator)
- CHMP1A (charged multivesicular body protein 1A)
- CLIC4 (CLIC family member 4)
- COMMD10 (COMM domain containing 10)
- COPA (coat protein complex I subunit alpha)
- CPS1 (carbamoyl-phosphate synthase 1)
- CR1 (complement C3b/C4b receptor 1 (Knops blood group))
- CRNKL1 (crooked neck pre-mRNA splicing factor 1)
- CUL4B (cullin 4B)
- DCTN4 (dynactin subunit 4)
- DDX19A (DEAD-box helicase 19A)
- DHX9 (DExH-box helicase 9)
- DUSP5 (dual specificity phosphatase 5)
- ELP5 (elongator acetyltransferase complex subunit 5)
- ERCC3 (ERCC excision repair 3, TFIIH core complex helicase subunit)
- EXOG (exo/endonuclease G)
- FARS2 (phenylalanyl-tRNA synthetase 2, mitochondrial)
- G3BP2 (G3BP stress granule assembly factor 2)
- GEMIN2 (gem nuclear organelle associated protein 2)
- GGCX (gamma-glutamyl carboxylase)
- GOSR2 (golgi SNAP receptor complex member 2)
- GPR63 (G protein-coupled receptor 63)
- GTF2I (general transcription factor IIi)
- H2AC18 (H2A clustered histone 18)
- H2AC19 (H2A clustered histone 19)
- HGF (hepatocyte growth factor)
- HSDL2 (hydroxysteroid dehydrogenase like 2)
- HTT (huntingtin)
- IDS (iduronate 2-sulfatase)
- IP6K1 (inositol hexakisphosphate kinase 1)
- ITPR2 (inositol 1,4,5-trisphosphate receptor type 2)
- KCTD12 (potassium channel tetramerization domain containing 12)
- KDM7A (lysine demethylase 7A)
- KIF5B (kinesin family member 5B)
- LIG4 (DNA ligase 4)
- LPIN2 (lipin 2)
- LRBA (LPS responsive beige-like anchor protein)
- LRIG2 (leucine rich repeats and immunoglobulin like domains 2)
- LYST (lysosomal trafficking regulator)
- MAPRE2 (microtubule associated protein RP/EB family member 2)
- MAT2A (methionine adenosyltransferase 2A)
- MBNL1 (muscleblind like splicing regulator 1)
- MCM10 (minichromosome maintenance 10 replication initiation factor)
- MIA2 (MIA SH3 domain ER export factor 2)
- MYNN (myoneurin)
- NEK2 (NIMA related kinase 2)
- NFATC3 (nuclear factor of activated T cells 3)
- NUBPL (NUBP iron-sulfur cluster assembly factor, mitochondrial)
- NUCKS1 (nuclear casein kinase and cyclin dependent kinase substrate 1)
- PDP1 (pyruvate dehydrogenase phosphatase catalytic subunit 1)
- PGK1 (phosphoglycerate kinase 1)
- PHTF1 (putative homeodomain transcription factor 1)
- PICALM (phosphatidylinositol binding clathrin assembly protein)
- PIP4K2B (phosphatidylinositol-5-phosphate 4-kinase type 2 beta)
- PRKAR1A (protein kinase cAMP-dependent type I regulatory subunit alpha)
- PRKAR2B (protein kinase cAMP-dependent type II regulatory subunit beta)
- PRRG1 (proline rich and Gla domain 1)
- QKI (QKI, KH domain containing RNA binding)
- RAB11A (RAB11A, member RAS oncogene family)
- RAB3GAP1 (RAB3 GTPase activating protein catalytic subunit 1)
- RANGAP1 (Ran GTPase activating protein 1)
- RBM48 (RNA binding motif protein 48)
- RDX (radixin)
- RERE (arginine-glutamic acid dipeptide repeats)
- RET (ret proto-oncogene)
- RNF14 (ring finger protein 14)
- RNF41 (ring finger protein 41)
- RNFT1 (ring finger protein, transmembrane 1)
- RRN3 (RNA polymerase I transcription factor RRN3)
- RRN3P1 (RRN3 pseudogene 1)
- RRN3P2 (RRN3 pseudogene 2)
- SCAMP1 (secretory carrier membrane protein 1)
- SCD (stearoyl-CoA desaturase)
- SEC23IP (SEC23 interacting protein)
- SENP6 (SUMO specific peptidase 6)
- SHTN1 (shootin 1)
- SLC25A11 (solute carrier family 25 member 11)
- SLC25A37 (solute carrier family 25 member 37)
- SLC29A1 (solute carrier family 29 member 1 (Augustine blood group))
- SMARCA2 (SWI/SNF related BAF chromatin remodeling complex subunit ATPase 2)
- SOCS5 (suppressor of cytokine signaling 5)
- SOS2 (SOS Ras/Rho guanine nucleotide exchange factor 2)
- TBC1D3P1-DHX40P1 (TBC1D3P1-DHX40P1 readthrough, transcribed pseudogene)
- TBCC (tubulin folding cofactor C)
- TFCP2 (transcription factor CP2)
- THAP1 (THAP domain containing 1)
- TIMM22 (translocase of inner mitochondrial membrane 22)
- TMC6 (transmembrane channel like 6)
- TMEM45A (transmembrane protein 45A)
- TMPO (thymopoietin)
- TOR1AIP1 (torsin 1A interacting protein 1)
- TRAC (T cell receptor alpha constant)
- TRAF6 (TNF receptor associated factor 6)
- TRAJ17 (T cell receptor alpha joining 17)
- TRAV20 (T cell receptor alpha variable 20)
- TRMT2B (tRNA methyltransferase 2B)
- TRRAP (transformation/transcription domain associated protein)
- UBE2L3 (ubiquitin conjugating enzyme E2 L3)
- UBXN7 (UBX domain protein 7)
- USP46 (ubiquitin specific peptidase 46)
- UTP18 (UTP18 small subunit processome component)
- VAMP1 (vesicle associated membrane protein 1)
- VCAN (versican)
- VPS13A (vacuolar protein sorting 13 homolog A)
- WDFY3 (WD repeat and FYVE domain containing 3)
- ZKSCAN5 (zinc finger with KRAB and SCAN domains 5)
- ZNF134 (zinc finger protein 134)
- ZNF576 (zinc finger protein 576)

Up in HL60 cells (316):
MEP1B CALD1 TIGD6 BRDT EDA RAB27B SUMO1P2 LOC100996761 SMR3A FHL1 CD226 PDE4DIP CEACAM7 SMARCE1P2 SAGE1 IL2 EIF3F TESPA1 MSMB GTPBP4 PHLPP1 RREB1 GAGE2E CPN2 SERINC2
AKAP17A SYT5 ADGRF5 PTMS AZGP1 FRMD4B GAGE2B TSPY1 ATP6AP2 TCL6 RPL21P28 LAMB4 LOC100996724 BEND5 BTF3P11 GUCA2A KCND3 GAGE12J CACNB4 SPANXB1 NRG1 HMGB3P30 GAGE6 LILRB2 NR2F2
E2F2 SPTLC3 IL7 SIGLEC8 TFPI PDX1 TCAF1 ADRA1A JUP ZNF44 PRB1 DCBLD2 GABBR2 UBE2D1 IL37 ZPR1P1 GAGE4 HOXA6 GBP1 BFSP1 PDLIM5 MID1 SPANXC H2BC7 SPRR1A
CC2D1A KCNMA1 ZMYM5 ZNF334 ARC RUFY3 XYLB CD24 HTR7P1 GAGE8 CYP7B1 DMP1 SCAND2P SLC11A1 FYB1 PKD2L2 SETD2 PTGER3 HOXD13 AAK1 PPP1R3A PRMT2 GGA2 TRO SPATA31A6
NRP2 RPL21 ANGPT2 EEA1 LILRP2 GAGE1 SIX1 FST UTP14A ABO ALDOB IFT74 FLT3LG MORC1 VNN1 HMGB1P17 AKAP5 LOC653513 PRB4 GAGE12F MUC5AC IL3 PBOV1 POM121L9P PDAP1
MYH6 MLLT10P1 SEPTIN5 ITGB6 SPATA31A5 TNP2 SMURF1 SCT TRPC7 CAVIN2 IGHV4-31 IGHG1 NCALD PBRM1 MIR622 CD6 ZNF711 ABCC8 GAGE3 NRP1 TF IGHV3-23 TAF13 RAB13 ANK2
ONECUT2 GAGE2A PRKCA SNAPC5 MAF ZNF440 FOXA2 GAGE12H XCL2 EPAS1 FGFR2 GAGE7 NTM EBF2 IL4 ASAH1 OMD SEPT5-GP1BB ALPI GRM8 ZNF415 BRAP PADI4 KRT8P12 IGHM
SNORD73A LRTM1 PLCB1 MRE11 TSBP1 IL1RN NRAP GJB3 MUC5B SPAG8 HPR SMR3B GZMH GAGE12G LMF1 PBX2 SPATA31A3 GP1BB GAGE12I CDH6 ALDH6A1 SMARCA1 SCNN1A NAG18 EVI5
LZTS1 HAPLN1 NLGN1 EDN3 PAX8 DSPP SEMG2 KRT17 MEOX2 NACA2 ZBTB7A HOXD10 MYH8 KCNB2 CORT DNAJB12 H2BC6 LOC727983 MAP9 GAGE12D ADAM3A H2BC8 UGT2B17 SPATA31A7 TNNT3
KRT23 ZNF385D SPATA1 TMEM74B IGHA1 ADCY8 PTN ROS1 SOX5P1 GTF2A1 ZNF254 NRXN3 KIF1C H2BC10 XCL1 AFDN SNORA27 LOC101060181 SIX3 TUSC3 KYNU LIMD1 LOC57399 GAD2 ANG
SPATA31A1 GAGE2C ADRA1D PHF2 RAG2 ZBTB17 MAGI2 GAGE12E SPRR2B TFAP2B SSX1 TSSK2 MAB21L2 ZNF81 PDPN ZNF407 GAGE5 CALML3 SCN2B SPANXD FGA EPB41L4A SNORD102 TJP3 NCOR2
APOB ADAMTS2 SLC35E3 POLH FABP7 APPBP2 PMS2P4 KCNJ13 ZC3H7B LINC01963 RBPMS GAGE12C BAZ1B SPATA2L LARGE1 PDE6C BCL2L1 DLC1 DDX6 OAS1 ALDOAP2 TM4SF1 SPATA31C2 KCNQ1OT1 HOXB8
MAP1A LILRB5 CYP39A1 CEACAM1 SP100 SGCD ITGB3 MYH7 ARHGEF10 GAGE2D POLR3G NF2 RPS3A DLX4 H2BC4 TFAP2A

Down in PC3 cells (1):
RCC1
